Organism: Homo sapiens
Source: Enrichr library LINCS L1000 Chem Pert
Set type: genes differentially expressed after treatment with a drug or compound
Resource: https://clue.io/

Up-regulated or higher (36):
- ABL1 (ABL proto-oncogene 1, non-receptor tyrosine kinase)
- ADH5 (alcohol dehydrogenase 5 (class III), chi polypeptide)
- AHNAK (AHNAK nucleoprotein)
- ALOX5AP (arachidonate 5-lipoxygenase activating protein)
- ARHGAP28 (Rho GTPase activating protein 28)
- ATP8B2 (ATPase phospholipid transporting 8B2)
- BATF (basic leucine zipper ATF-like transcription factor)
- BLTP1 (bridge-like lipid transfer protein family member 1)
- CA12 (carbonic anhydrase 12)
- CACYBP (calcyclin binding protein)
- CBFA2T2 (CBFA2/RUNX1 partner transcriptional co-repressor 2)
- CCHCR1 (coiled-coil alpha-helical rod protein 1)
- CDH3 (cadherin 3)
- CFAP45 (cilia and flagella associated protein 45)
- CHRDL1 (chordin like 1)
- CLPX (caseinolytic mitochondrial matrix peptidase chaperone subunit X)
- CRISP1 (cysteine rich secretory protein 1)
- DLGAP1 (DLG associated protein 1)
- DLGAP4 (DLG associated protein 4)
- DNAJB4 (DnaJ heat shock protein family (Hsp40) member B4)
- DSG2 (desmoglein 2)
- EP400 (E1A binding protein p400)
- GCLC (glutamate-cysteine ligase catalytic subunit)
- GMNN (geminin DNA replication inhibitor)
- GNL3L (G protein nucleolar 3 like)
- GPR65 (G protein-coupled receptor 65)
- IGHM (immunoglobulin heavy constant mu)
- JMJD7 (jumonji domain containing 7)
- LONP2 (lon peptidase 2, peroxisomal)
- MLEC (malectin)
- MPP3 (MAGUK p55 scaffold protein 3)
- NAXD (NAD(P)HX dehydratase)
- NOTCH1 (notch receptor 1)
- PRPF18 (pre-mRNA processing factor 18)
- SOX11 (SRY-box transcription factor 11)
- ZCCHC24 (zinc finger CCHC-type containing 24)

Down-regulated or lower (11):
ABHD6, C6orf62, CDT1, CYP20A1, DDX17, DNTTIP2, GOLGA1, HTR3A, PUM2, ZSCAN18, ZSCAN2

Set: CPC004 PC3 24H-sb 216641 hydrochloride-10.0
